Cell-essential genes in LN-235
Homo sapiens, BioGRID ORCS

To identify gene hits at an FDR < 0.05, ORCS estimated FDRs for the CERES Avana dataset using customized gold-standard positive and negative sets of genes. The custom positive set included genes essential in at least 90% of cell lines in both the CERES Avana dataset (PMID:29083409) and the 10 lines included in Bertomeu et al. (PMID:29038160). The custom negative set included genes essential in zero cell lines from one of the two datasets and in <=10% of the other dataset.

Cells: LN-235 (Glioblastoma Cell Line)
Setup: Timecourse, 21 Days
Phenotype: cell proliferation
Library: Avana (CRISPRn, knockout, Cas9)
Format: Pool, negative selection
Genes scored: 17670
Analysis: CERES
Hit criterion: Score.2 (FDR) < 0.05
Study: Meyers RM (2017), PMID 29083409

Hits (1893):
RAN, PSMB3, RRM2, SS18L2, NIP7, POLR2L, BUB3, RPL12, WDR43, RACK1, TXNL4A, SNRPD1, RPL4, CCT4, SNRPF, FARSB, ATP6V0C, RPS20, TBC1D3C, SNRNP200, PSMD7, CHAF1B, PPWD1, AIRIM, ESPL1,
SNRPB, FAU, CDCA8, WEE1, CDK7, SNAPC1, ETF1, KIF11, UTP4, SRSF2, PRPF19, CDC123, MASTL, EIF2S1, PCNA, POLR2J, CDC45, CCT3, RUVBL1, RPP21, POLR1C, SMU1, SF3A1, PRELID1, PSMA3,
KPNB1, GINS2, SARS1, DONSON, RPS13, YARS1, DPAGT1, RPL37, POLE2, DYNLRB1, MMS22L, POLR3A, RPS9, RPLP0, EIF3B, VCP, RPL8, CHEK1, DDB1, XAB2, NCBP2, EEF2, RUVBL2, TIMELESS, AARS1,
XPO1, POLR3K, CDC16, LSM2, SPC24, TRMT112, RPL23, TUBB, PAFAH1B1, DHX37, EXOSC8, NCAPG, PDRG1, KIF18A, THAP1, PHF5A, CHMP2A, LRR1, EIF3A, NELFB, WBP11, MYC, HNRNPK, RSL24D1, INTS3,
RNPC3, RRM1, WDR82, ATP6V1B2, DBR1, RPS27A, RPS6, RFC3, RPL3, SBDS, CLTC, VPS25, DDX55, PSMD14, TIMM10, PWP2, PDCD2, PSMB4, POLR2A, EIF3G, COPG1, RPS15A, ANKLE2, WDR74, PSMA1,
POLR3H, BIRC5, SRSF7, RPS11, RBM14, CDC23, PRPF8, RPL9, SNRNP25, NUDT21, NSF, RPS16, EIF4A1, GTPBP4, PSMA2, LTO1, RPL11, CDC27, LYRM4, MIS18A, CDK1, RBM25, ELP5, PUF60, TOP2A,
LONP1, RPS29, ARL2, EIF5, PCBP2, GINS1, ORC6, RPL24, SNRPA1, POLR2I, SF3B4, UBE2N, CHMP6, RPS3, SF1, DNAJC9, CIAO3, GSPT1, CLNS1A, PSMB5, TUT1, U2AF2, RPLP2, DDX49, TCP1,
SAE1, DAD1, POLR2E, PDCD11, PSMA6, RBM22, OSGEP, XRCC6, RPL7, SYS1, EIF3CL, RPL27, COPB1, COPA, RPL10A, DYNC1I2, RNGTT, GAPDH, TRIAP1, ZNHIT2, RACGAP1, BUD31, POLE, SRSF3, PLK1,
LUC7L3, DHX33, SFPQ, RPS19, PSMB6, INTS11, SF3B5, LSM8, RPL18, NOC3L, GPN2, SOD1, BRF2, ATP6V1F, MED8, HSPA9, CTCF, SF3A3, SF3B3, PFDN2, RCC1, RFC2, MED30, PRPF38A, ALG2,
SPOUT1, PSMG4, SNRPD2, SNRPE, RPL19, CARS1, ZPR1, PRPF31, RPS28, AURKB, NOL10, PRMT1, NIFK, GEMIN5, RRP12, NUP85, MARS2, TINF2, NEDD1, PCBP1, PSMA5, POLD3, HYOU1, POLR2D, INTS9,
TSR1, GPN3, GPN1, TBCB, HNRNPH1, NDC80, TARS1, POLR2B, NOP9, RPS24, CDC5L, SEC13, UTP15, WDR75, DDX10, RPS8, EIF3E, TAMM41, POP5, COPS6, NOC4L, RPS17, CHMP4B, MARS1, MCM7,
TRAPPC1, MAK16, NOP2, UBL5, WDR18, ARMC7, ZMAT2, RPL31, RABGGTB, RPL35, CIAO1, RPL32, PRIM1, PPP1R2, SDE2, DUT, DYNC1H1, CRKL, TAF1C, RPL5, DDX56, CCT2, CENATAC, NUS1, SSU72,
TBC1D3H, SMG1, PSMC3, RABGGTA, RPL14, TUBGCP2, RAE1, ELOB, FBL, HAUS5, NOL6, ATP6V1A, ALG11, ALDOA, GRB2, EXOSC10, SUPT6H, CRCP, EIF3I, POLR2C, RAD21, SF3A2, NUP43, SRBD1, MTBP,
EIF4A3, SF3B1, RPN1, TRRAP, LSM7, TRAPPC3, DHDDS, IMP3, KARS1, PSMA7, EXOSC6, NFS1, ACTR1A, DDX54, COPS5, PABPC1, CDK9, CDC7, DTL, BOP1, RPS25, CCNA2, USP5, NUF2, MTREX,
PELP1, SLC39A7, CPSF4, NOP56, RPL18A, USP36, HINFP, KIN, CDIPT, EXOSC4, MCM5, YARS2, PCF11, PPP2R1A, HAUS1, MRPL33, ANAPC11, EIF2B2, URB1, NACA, CFAP298, PRPF38B, NUP93, POLD1, MIS18BP1,
PSMD4, DDX51, EXOSC2, SRP14, RPL27A, RPAIN, MED11, BUD23, RPA1, CENPN, RRS1, RPS2, DNAJC17, DCTN6, CENPW, FDXR, NCAPD3, EIF3M, POLR1H, CPSF1, MRTO4, CDT1, SAP30BP, TONSL, SF3B2,
U2AF1, INCENP, WDHD1, WARS1, NEDD8, XRN2, CWC22, MMS19, UTP20, ATP6V0B, AFG2B, SNAPC3, ACTR2, MCM6, WDR1, CHD4, CLP1, PPP1R12A, METTL16, NARS1, CENPK, IMP4, VHL, UBR4, CHMP5,
CRNKL1, SNAPC5, ISCU, CSNK2B, RPL23A, GTF3A, RPLP1, RPL36, SPCS3, OIP5, MDN1, INTS5, UBE2M, NUP205, NVL, RPS18, KRR1, DHPS, RPS14, POLR1A, HEATR1, CHAF1A, SMC2, TAF6, PFDN6,
PAK1IP1, PFDN1, CKAP5, SEH1L, SNU13, SNAPC2, RBM39, NMD3, SART1, SMG6, WDR5, UFM1, RPL15, PHB1, ECT2, SSRP1, CAPZB, HSPE1, EIF2B3, DHX8, HNRNPC, WDR77, TRAPPC8, RBM8A, KANSL3,
PABPN1, FEN1, RPL13, PPP1R7, GUK1, DCTN2, PRC1, QARS1, RFT1, TTC27, THOC3, PAM16, MTOR, PKMYT1, ALG1, ZBTB11, SEC61A1, DDX47, ANAPC4, TRNT1, DCTN5, RPL37A, GGPS1, TRAPPC4, CDC20,
TICRR, ACTL6A, RTCB, CDK2, TOP3A, ECD, PRMT5, FCF1, HSPD1, RNMT, CDCA5, BMS1, NOP16, HDAC3, GINS4, GTF2B, SON, MCM2, CENPA, SNW1, FERMT2, POLR2G, NOP10, CSE1L, POLR3B,
SNRNP70, ARIH1, RPL38, PSMC6, NCAPH2, BUB1B, COPB2, SNRNP27, NAA50, TXN, POLR1E, SBNO1, CNOT3, STRAP, RPS3A, ERH, DDX41, INTS1, SCFD1, SRP72, MAD2L2, PHB2, ELP1, TOMM22, RPAP1,
TBCC, RSL1D1, SRSF11, MOCS3, SRSF1, H3C15, CSTF3, CIAPIN1, NCBP1, HARS1, YJU2, CPSF2, EIF1AD, ANAPC2, TNPO3, SRP54, BYSL, ABCF1, DPH3, FNTB, YPEL5, TERF2, HAUS4, RPL17, HSPA5,
MED6, INTS6, GTF2E1, PRPF6, EPRS1, PMPCB, PSMD13, CMTR1, BRIX1, CPSF3, MFAP1, ZNF207, MCL1, RGPD6, EIF3D, NOL9, NAT10, NAA15, PTPA, KTI12, DNAAF10, EFTUD2, PSMA4, VARS1, IPO7,
SMC4, KIF23, ZNF830, UBTF, NHLRC2, BORA, UFD1, WDR12, CINP, SUPV3L1, NOP58, EEF1A1, EMC3, NPLOC4, PSMD1, NUTF2, PPA1, WDR55, NUP88, PMPCA, CIAO2B, EBNA1BP2, CACTIN, SPC25, FMC1-LUC7L2,
TANGO6, ARCN1, C19orf53, EIF2B4, RPS23, NUP133, TUBA1C, RRP7A, EMC7, AK6, ILF3, BANF1, SGO1, DNM2, MRPL43, ACTR10, METTL3, IK, PPAN, RPL6, DHX15, PPIL4, MCM4, SUPT5H, RPS12,
GEMIN4, TSEN54, DMAP1, CDC42, PSMC5, GRWD1, INTS7, EWSR1, ANAPC1, VMA22, RRN3, AQR, HNRNPM, SHQ1, ALG14, RPL7A, EXOSC1, NSMCE1, PAXBP1, CNIH4, SNRPC, NUDC, IARS2, NMT1, XPO5,
RPL26, CHCHD4, YBX1, MLST8, RMP64, ATP6V1G1, TLN1, PSMD3, EXOSC3, PGS1, DDX11, ELP3, EIF3H, RPA3, LETM1, BCL2L1, BANP, PYROXD1, URI1, RIC1, PFDN5, ZBTB35, SNF8, DIS3, CTU2,
PSMG3, POLR1B, NELFA, TAF8, RPS15, HAUS6, CUL2, CDC6, MRGBP, RPA2, UQCRH, NUP35, DTYMK, ST20-MTHFS, NAE1, MNAT1, DDOST, RBBP6, NRF1, FOXD4, PMF1, PI4KA, ZCRB1, CBFB, GTF2A2,
NOB1, NCAPG2, DCTN3, TPX2, FXN, CTNNBL1, MTPAP, ANAPC13, MCM3, GEMIN6, THOC7, LSM3, TPT1, RPP40, TACC3, NRDE2, PTPN23, TAF5, YKT6, NDOR1, PGAM1, TOMM40, PLK4, PSMD11, SPDL1,
E2F1, RBM48, TMEM258, RPSA, RPP30, ELP6, ADAT2, MED26, GTF2H4, COPS8, DDX23, EIF3F, IARS1, RPL34, NDUFAB1, SACM1L, PSMD6, RFC5, TARDBP, EP400, H2BC11, TMED7, WDR3, CHORDC1, TRAPPC11,
RIOK2, SMC3, VPS33A, ZMAT5, ATP5F1B, PPP4C, HJURP, PLA2G10, SNRNP35, NHP2, COPZ1, METTL1, PIK3C3, POLA2, BCLAF1, ACTR6, CSTF1, MAD2L1, PPP1R10, ESF1, CENPT, MSTO1, SAP18, COPS3, CCAR1,
CTDP1, EIF5A, GTF2A1, SNUPN, NUP107, EXOSC5, MED18, ANKRD20A2P, CRLS1, PGD, EIF6, DARS1, RIOK1, RBM17, CCDC59, VPS13D, RPS5, SUGT1, RBBP5, RPF2, ATP5F1D, BRF1, CHERP, NSA2, GET3,
FBXO5, POLD2, UPF2, TUBG1, SLU7, SMARCB1, PSMB2, UBA2, RBM19, INTS4, TTK, PRELID3B, RANGAP1, NUBP1, LSM6, TUBGCP5, ANAPC15, CEBPZ, DOLK, ACTB, GBF1, DDX42, SUPT16H, PKM, UFL1,
AKIRIN2, RPS7, GPS1, RPL28, DDX24, UBA5, POLR3F, TPR, SYF2, TMA16, SKP2, SLC7A6OS, PPP1R11, USP8, ABCE1, UBE2I, NOP14, FAM25G, PRKRA, TSG101, IPO13, NCAPD2, KCMF1, EEF1G, RNPS1,
CFLAR, PSMC1, COG3, EIF2B1, GARS1, EFL1, GINS3, POLR2K, SMN2, AHCTF1, BRD4, MYBBP1A, SART3, FARSA, EIF4E, KAT8, SYMPK, ATP6V1E1, RTRAF, RPF1, RPP14, PSTK, CEP131, TTI2, NUBP2,
GPX4, PPP1CB, GFER, GNB1L, PPP1R8, AURKA, NAPA, XRCC5, SOCS3, URM1, UBA52, UPF1, DNAJC11, TMED2, HNRNPU, EPC2, DCLRE1B, POLR2F, NOL12, THOC1, PRPF40A, RNF8, NDC1, 729574, DDX6,
MED17, NOL11, CTR9, RRP1, ZNF559, GTF3C2, UTP3, PTPMT1, TAF7, METTL14, MRPS11, TUBGCP3, SRRM1, ILK, ACTR8, NSMCE3, WDR7, IFITM3, NPAT, EIF4G1, KANSL2, SNAP23, TBCA, NUP160, MED22,
GNL2, PNPT1, PPRC1, SFSWAP, ATF4, RPTOR, POLR1F, VIRMA, COPS4, PPP2CA, ITGAV, ISY1, TRAPPC5, VPS51, COPE, BCAR1, SNRPG, RPRD1B, MED9, PTPN11, IPO9, PDPK1, CHMP7, DDX20, RPE,
SRP68, HSCB, TTI1, OSTC, ZC3H8, ANAPC5, FAF2, CCT5, CCNK, GTF3C6, RBM28, TBCE, AP2S1, ARPC3, USPL1, PLRG1, FAM86B1, MCMBP, MPHOSPH10, DENR, ATP2A2, RGP1, NDE1, AAMP, LTV1,
SNIP1, SMNDC1, CDAN1, SRFBP1, DSCC1, AFG3L2, NOC2L, TIMM29, UTP23, GTF2F2, SENP6, TEX10, POP7, KRI1, MRPL34, CCNH, MRPL16, UBE2H, DDX27, RPP25L, HECTD1, LSM4, UBC, NOL7, RICTOR,
RPL41, RPN2, NLE1, EEF2KMT, SASS6, POLR3D, TPI1, TARS2, TELO2, ELP2, TRAIP, MRPS9, EXOSC7, CNOT9, INTS15, TBCD, CCNB1, RBBP8, NR2C2AP, YRDC, PRRC2A, RAC1, LSG1, AFG2A, LRRC37A3,
UTP18, CCDC86, MRPL21, HAUS3, EMC1, NELFE, ARGLU1, SNRPB2, NFYB, METAP2, PSMB7, SNRPD3, CHTF8, PSMB1, RPS27, KAT5, WDR24, TBL3, POC1A, PES1, INS, COA7, DDX21, EIF4B, H2BC13,
GRPEL1, TAF2, STX5, WDR70, NOPCHAP1, XRN1, H2BC6, ELAC2, MRPL4, ZC3H18, EPN3, PPP6C, HAUS8, ILF2, LIMS1, TTC1, CHCHD1, ATP6V1D, NDUFS5, ATL2, SURF6, OR4F4, PPIL1, RBBP4, PWP1,
FIP1L1, VPS41, SRP19, POTEG, ZNHIT6, CDC73, USP7, E4F1, LSM12, TAF1D, TFIP11, THOC5, NUP98, CCDC174, WDR46, KDM2A, POP1, YTHDC1, AAAS, NCAPH, HMGN2, DR1, DDX18, DICER1, MRPS34,
DNAJA3, POLR3E, VPS28, TGS1, NAA25, GLRX3, YEATS4, ATP1A1, COX17, NUP153, SLC25A28, UBA3, HYPK, PTCD3, MST1, KRTAP5-7, MYO1H, CCT8, NUP155, WTAP, PPIL2, PREB, RCL1, ESS2, RAD9A,
ARPC4, INTS8, CCT6A, SKA3, TIMM22, AQP7, MAT2A, TOPBP1, SEC61G, PPARGC1B, WDR25, OST4, DOHH, CDK11A, MRPL57, TAF1B, GTF2H1, NCKAP1, PELO, VMA12, ROMO1, MRPL53, TOMM20, AGAP5, TSEN2,
NAF1, RPAP3, RPL36AL, FTSJ3, UTP11, YY1, ADSL, ZNG1B, RPL30, TUBA1B, YJU2B, MRPL10, RAD17, CWF19L2, BUD13, MRPS5, ATP5MF, SNAPC4, DPH6, INTS12, CHMP1A, UBE2L3, TADA2A, NUCLEOLIN, MRPL17,
MRPS16, GOSR2, RPAP2, ARFRP1, C19orf25, MRPL18, AASDHPPT, ERCC2, SDHD, TFRC, MRPL49, SEM1, NXF1, SETD1A, YAE1, KCTD10, SOD2, HSPE1-MOB4, BRAT1, RPP38, MEPCE, TSPYL5, HS6ST1, UBAP1, CHTF18,
GGTLC2, TCOF1, PPP1R15B, BDP1, POLR2H, NUP62, PPP4R2, PRPF4, MVK, NCOA5, AARS2, RRP15, GPR61, RHOQ, KDSR, MRPS23, MRPS35, RBM42, STX18, TAF10, PSMC2, SNRNP40, PPIE, CDC37, SMG5,
PPIA, TICAM2, ALYREF, TTF2, VMP1, GTF3C5, CENPE, RSRC2, PNN, TUBGCP4, SRP9, MRPS18B, XRCC3, BARD1, HGS, TP53RK, MYBL2, ITGB5, VPS4A, NBAS, H2BC4, GNL3, DDX19A, MED4, GTF2E2,
TIMM44, LSM11, SARS2, LSM5, FARS2, RBAK-RBAKDN, U2SURP, DCTN1, SLC35B1, CDC40, AGAP6, ZNF574, EDC4, KNL1, TIMCC, THG1L, GAR1, MED7, ATP5F1A, PDCD6IP, GOLGA6A, STIL, C1D, RNF4, GOLGA8K,
CLSPN, POLR3C, STRIP1, HEMK2, DDN, ING3, H3C13, TFAM, ZNF407, RTF1, PRPF3, CXCL14, MED21, SF3B6, ARMC5, KRABD5, ATR, CFDP1, ZW10, SMC5, CMPK1, SIN3A, AP2M1, ZNHIT3, MRPL14,
SRRM2, WNK1, SEC63, MRPS21, MRPL38, PCID2, PHAX, HNRNPL, NOP53, RPS21, RNF40, ZC3H10, DHX16, MRPS10, PSMD2, IPO11, CSNK1A1, JUN, ZBTB17, ATP5F1E, WBP1, RPL17-C18orf32, NUP50, ELOC, PNKP,
PTK2, TUBGCP6, EXOC3, RAD51, IFITM2, VPS18, BCS1L, ATP5ME, SNAP29, DDX59, ENO1, DNAJC8, TRMT5, CTDNEP1, POLE3, TIMM9, NOLC1, ITGB7, NAPG, PYM1, HSP90B1, MRPL32, TSFM, LOC7795, MCM3AP,
THOC6, CHMP3, COX7C, COPS2, ZFC3H1, CEP43, CD2BP2, TFDP1, PSMD12, HSF1, NOTCH2NLA, TXNL4B, HARS2, PIK3R4, WAC, EXOSC9, PSMG2, LRPPRC, CUL1, USP39, FRG1, GTF2H2C, NOM1, ARID1A, PDCD7,
ZNF254, BTF3, SSB, ATP6V1C1, PABIR1, CAP1, RPL13A, EMC2, RPL7L1, PXN, NFRKB, SRSF6, RAD51D, WDR83, ORC1, LARS1, ACTR1B, ADAT3, INO80B, MRPL36, NELFCD, RANBP2, NUP214, NOL8, PRORP,
ISCA2, RANBP1, TPP2, KLHL11, ZNG1C, GJA3, INTS13, ELMO2, ZNG1E, RHEB, RARS2, JAZF1, STN1, HNRNPR, SRPRA, GET1, BUB1, DIMT1, LINC03124, SOX10, TOR2A, DNTTIP2, MRPS28, SRF, TIMM23,
DNLZ, MZT1, REV3L, DDX5, GTF3C4, ORC5, NPB, STX4, TTC4, RTTN, CFAP20, GP1BB, DDX1, SP2, MRPS24, THAP12, DSN1, TSEN34, ORC3, PAF1, GSTT2B, SUGP1, TGFBR1, RMI1, PRDM10,
CFL1, GTSE1, GEMIN7, SETD5, DBF4, DHX36, COX5A, METTL17, KRTAP4-2, OR1E2, DNAJC13, USP10, EIF3J, BRD2, ATP6V0D1, PFDN4, MED31, UBE2D3, DNM1L, MAPKAP1, MRPL12, BPTF, CHD1, URB2, RANBP3,
NPIPA1, TXNRD1, FAM229A, PPP1CA, LAMTOR4, E2F3, DERL2, PPIH, MRPS6, ZNF638, ZSWIM8, TRMT61A, EMC4, BNIP1, INTS14, SLC25A10, MRE11, INTS2, LMNB1, ELAVL1, MRPL19, ASF1B, ARPC2, ANKRD11, NPIPA5,
MRPL15, GCN1, RBMXL1, ARHGAP11B, WDR4, COG2, DPPA5, VEZT, OTOP1, LLPH, ACD, MKNK1, SRRT, PTCD1, EEF1E1, NUFIP1, TOP1, DDI2, ARID2, RBX1, UQCRFS1, FBLIM1, ELOA3BP, KATNB1, H2BC14,
TUBB8, GMPPB, GTF2H2, FOXD4L6, SELENOW, TNPO1, NKAPD1, MAIP1, NSD1, IRX3, TRIM49C, OR11H1, HUS1, TIMM13, RARS1, ACTG1, NAA20, CNOT2, YEATS2, SPATA31A6, EXOC7, SARNP, RBSN, HLA-C, THAP11,
RNASEH2A, H3-3A, DCTN4, SDHB, WDR26, PPY, ELL, EEF1B2, VCL, EARS2, CEP55, CTC1, MAEA, COX5B, UBE2J2, ANLN, TKT, VPS29, ADAR, JUNB, H2AC4, SERF2, OR7A10, FKBP3, TULP1,
NGLY1, SDHAF2, C17orf58, TVP23C, MRPL39, EIF2S2, MIS12, HAMP, MRPL51, SNRNP48, MRPL20, LTB4R2, SRSF4, MRPL54, SUDS3, DNAJA1, MBTPS1, NDUFA10, BRCA1, TRIM37, TUBE1, ANAPC10, GNG5, ERCC3, MRPL28,
ESPN, STON1-GTF2A1L, TNFRSF12A, ATP5F1C, ZNF468, WDR33, TAF1A, ZNF492, ZFP36L1, CNOT1, PDCD6, CCT7, UQCRB, GOLGA6L1, XYLT2, NUMA1, KIF18B, CCNE1, LEMD2, KRTAP10-9, SLK, PTPN1, NME2, VARS2, CPSF6,
BRK1, MTRNR2L8, RNF181, GNB2, TPRKB, H2AC18, PPAN-P2RY11, PDAP1, SRPRB, FPGS, CENPH, EIF3L, RNF20, LSM10, HNRNPCL1, LCE1C, MICOS10, KLF7, SAMM50, TSPAN31, SYNPO2L, NUP54, KMT5A, GGNBP2, MICALL1,
SRCAP, GPATCH1, TEN1, EIF2B5, MPRIP, ASS1, CENPX, HCRTR1, CACNA1G, NSMCE4A, SCAP, EXOC4, ZNF217, MRPS7, SLC3A2, GPAT2, STRN, MRPL27, VPS45, MED20, NUCB1, CNN2, NFYC, MRPL44, LINC02875,
PARS2, DPH2, RAD52, OR3A3, IQCC, SRRD, WASHC4, SKIC8, MRPS26, VPS72, POTEI, FGF10, COG4, SPTLC1, GPI, RALY, SLC25A3, SPCS2, UTP6, TIPRL, SRSF10, GALP, CNEP1R1, MANF, EXOC5,
MAFK, GPR137, MFN2, PSMC4, LAMTOR1, CASC3, INHBE, RNF14, ARHGDIA, CFD, OGFOD1, USE1, PRPF18, KLC2, MRPS25, POLG2, TMEM38B, TBC1D16, ELOVL1, QRSL1, GOLGA8N, FAAP20, UNC50, RFC4, TUSC2,
FNTA, GAK, SH3PXD2A, GATC, MRPL55, NFKBIE, EPS8L3, OLFML3, RNH1, TMEM39B, EMC6, C9orf78, WBP1L, PSMD8, MTG2, OPA1, TEKT2, FNBP4, CCDC137, LIN9, ABCD4, SEC61B, H3C1, LIPM, CYCS,
GTF3C3, DIDO1, SPRING1, ATXN10, ABHD17A, BAP1, CDCA3, MRPL35, NPM1, NDUFAF8, FRG2, EXOC1, PDCD5, WDR73, GADD45GIP1, ZSCAN20, BTF3L4, UQCRC2, TSLIG3B, AKT1, TNRC18, TM2D1, CYP27B1, RUMY2, ALG1L1P,
MYLK2, TEDC2, RTKN, MOK, POLE4, EIF5B, NUDCD3, SEPSECS, PISD, H2AC20, RAB10, PRAMEF17, RPIA, AKR7A3, CENPC, MCRS1, PSMG1, SKP1, KANSL1, PALM2AKAP2, TRA2B, RPUSD4, HIRA, LMNA, TFB2M,
SINHCAF, MRPL13, ZNF253, ZNF317, ZCCHC9, HOXA13, SP5, ELP4, GLE1, DNAJB6, WSCD2, AGO1, ZNF335, TRIM9, PET117, BIN1, ASB4, SNX22, HMGA1, PPA2, SIGLEC14, MRPS31, RINT1, PSD4, GABPA,
CAND1, GTF2H3, PDGFRA, SIX1, DIAPH3, RABL2B, H2AC8, ZRANB2, C1QBP, BCAS2, HEATR3, ISG20L2, CYC1, DPM1, TNS3, SZRD1, RAB11A, TUBA1A, PNO1, HNRNPA0, FGFR1, ZNF236, RBM15, COQ4, WWTR1,
HOXC10, EPOP, ZDHHC16, ARRB1, ALG8, BCCIP, PLEKHN1, MMACHC, APOBEC3D, MRPL45, DPH1, UBALD1, UTP25, TBP, YPEL1, RAB7A, ANKRD18A, OR2T3
